Organism: Homo sapiens
Source: Enrichr library LINCS L1000 Chem Pert
Set type: genes differentially expressed after treatment with a drug or compound
Resource: https://clue.io/

Up-regulated or higher (115):
ABCC5 ABHD4 ABLIM1 ACKR3 ADIRF AHNAK2 ALDH4A1 ALDOB AMOTL2 ANGPTL2 ANKRD10 ANXA4 ASAH1 ASS1 ATF3 BCL6 BEX4 BLVRB C1R C1RL CBLB CBS CD93 CEBPD CLIC5
COBLL1 COL18A1 CRYAB CXCL14 CYP51A1 DAB2 DAPK1 DEFB1 DHCR24 DNAJB2 DUSP3 EFEMP1 EFNA1 EPAS1 ERBB2 FADS1 FOSL2 FTH1 GADD45B GATD3 GLUL GNPDA1 GPNMB GPX3 GRB10
GRB7 GULP1 HMGCS1 HMOX1 HOOK2 HSPA2 IDH2 INSIG1 ISG15 KAZN KRT23 LAMP1 LSS MAFB MATN2 MFAP5 MME MMP10 MSMO1 MX1 MXRA5 NAMPT NEAT1 NUPR1 NXN
OSBPL9 PCP4 PDGFC PDLIM1 PEPD PGAP3 PIK3C2B PIR PLEKHM1 PROS1 PRSS23 PRUNE2 PSAP PXMP2 QPRT RAB32 RARRES2 RBP1 RETREG1 RHOQ RHOV RPL31 RRAGC RRAGD SAMD4A
SAMSN1 SLC7A1 SLC7A7 SQLE STK38 SULT1A1 TFAP2A TFPI TMEM45A TOX TPD52L1 TPP1 TSC22D3 VAT1 ZSCAN18

Down-regulated or lower (98):
- ACOT7 (acyl-CoA thioesterase 7)
- AIM2 (absent in melanoma 2)
- ALDH1A3 (aldehyde dehydrogenase 1 family member A3)
- ANGPTL4 (angiopoietin like 4)
- ANP32E (acidic nuclear phosphoprotein 32 family member E)
- ARHGEF2 (Rho/Rac guanine nucleotide exchange factor 2)
- ASF1A (anti-silencing function 1A histone chaperone)
- CCL20 (C-C motif chemokine ligand 20)
- CCND1 (cyclin D1)
- CD44 (CD44 molecule (IN blood group))
- CDC25A (cell division cycle 25A)
- CDC6 (cell division cycle 6)
- CEMIP2 (cell migration inducing hyaluronidase 2)
- CHST11 (carbohydrate sulfotransferase 11)
- COL13A1 (collagen type XIII alpha 1 chain)
- COL4A2 (collagen type IV alpha 2 chain)
- COL6A1 (collagen type VI alpha 1 chain)
- COL6A2 (collagen type VI alpha 2 chain)
- CSGALNACT1 (chondroitin sulfate N-acetylgalactosaminyltransferase 1)
- CSTA (cystatin A)
- CXCL1 (C-X-C motif chemokine ligand 1)
- CXCL8 (C-X-C motif chemokine ligand 8)
- DCBLD2 (discoidin, CUB and LCCL domain containing 2)
- DHRS2 (dehydrogenase/reductase 2)
- DKK1 (dickkopf Wnt signaling pathway inhibitor 1)
- DNAJC12 (DnaJ heat shock protein family (Hsp40) member C12)
- DUSP4 (dual specificity phosphatase 4)
- DUSP6 (dual specificity phosphatase 6)
- EFHD2 (EF-hand domain family member D2)
- EGR3 (early growth response 3)
- EIF1AX (eukaryotic translation initiation factor 1A X-linked)
- ELK3 (ETS transcription factor ELK3)
- ENC1 (ectodermal-neural cortex 1)
- ERBB3 (erb-b2 receptor tyrosine kinase 3)
- ETV1 (ETS variant transcription factor 1)
- ETV4 (ETS variant transcription factor 4)
- ETV5 (ETS variant transcription factor 5)
- FABP5 (fatty acid binding protein 5)
- FOSL1 (FOS like 1, AP-1 transcription factor subunit)
- FZD7 (frizzled class receptor 7)
- GABBR2 (gamma-aminobutyric acid type B receptor subunit 2)
- HES1 (hes family bHLH transcription factor 1)
- HMGA2 (high mobility group AT-hook 2)
- HOPX (HOP homeobox)
- IER3 (immediate early response 3)
- IGHM (immunoglobulin heavy constant mu)
- ITGB5 (integrin subunit beta 5)
- JADE2 (jade family PHD finger 2)
- KCNE4 (potassium voltage-gated channel subfamily E regulatory subunit 4)
- KCNN4 (potassium calcium-activated channel subfamily N member 4)
- KRT18 (keratin 18)
- LIF (LIF interleukin 6 family cytokine)
- MAD2L1 (mitotic arrest deficient 2 like 1)
- MARCKS (myristoylated alanine rich protein kinase C substrate)
- MCM10 (minichromosome maintenance 10 replication initiation factor)
- MICAL2 (microtubule associated monooxygenase, calponin and LIM domain containing 2)
- MLLT11 (MLLT11 transcription factor 7 cofactor)
- MMP9 (matrix metallopeptidase 9)
- MUC5B (mucin 5B, oligomeric mucus/gel-forming)
- MYBL1 (MYB proto-oncogene like 1)
- NES (nestin)
- NRGN (neurogranin)
- NRP1 (neuropilin 1)
- NT5E (5'-nucleotidase ecto)
- PCSK1 (proprotein convertase subtilisin/kexin type 1)
- PHLDA1 (pleckstrin homology like domain family A member 1)
- PHLDA2 (pleckstrin homology like domain family A member 2)
- PLAT (plasminogen activator, tissue type)
- POLR3K (RNA polymerase III subunit K)
- RGS4 (regulator of G protein signaling 4)
- RPS11 (ribosomal protein S11)
- RRM2 (ribonucleotide reductase regulatory subunit M2)
- SERPINE2 (serpin family E member 2)
- SFRP1 (secreted frizzled related protein 1)
- SFTPB (surfactant protein B)
- SH2B3 (SH2B adaptor protein 3)
- SLC20A1 (solute carrier family 20 member 1)
- SLC26A2 (solute carrier family 26 member 2)
- SOX9 (SRY-box transcription factor 9)
- SPATS2L (spermatogenesis associated serine rich 2 like)
- SPRY2 (sprouty RTK signaling antagonist 2)
- SPRY4 (sprouty RTK signaling antagonist 4)
- ST3GAL5 (ST3 beta-galactoside alpha-2,3-sialyltransferase 5)
- STC1 (stanniocalcin 1)
- STK17A (serine/threonine kinase 17a)
- STX1A (syntaxin 1A)
- SVIL (supervillin)
- TBX3 (T-box transcription factor 3)
- TFAP2B (transcription factor AP-2 beta)
- TGFA (transforming growth factor alpha)
- TIAM1 (TIAM Rac1 associated GEF 1)
- TLR4 (toll like receptor 4)
- TMEM100 (transmembrane protein 100)
- TMX4 (thioredoxin related transmembrane protein 4)
- TNC (tenascin C)
- TNFRSF21 (TNF receptor superfamily member 21)
- TRIB2 (tribbles pseudokinase 2)
- TSPAN5 (tetraspanin 5)

Set: LJP005 A375 24H-GSK-690693-10
